Organism: Homo sapiens
Source: Harmonizome dataset GEO Signatures of Differentially Expressed Genes for Viral Infections
Set type: virus perturbation
Association: gene-virus associations by differential expression of gene following viral infection
Measurement: gene expression by microarray

Increased expression (300):
C17orf78, LRRC8C, ZYG11B, CD69, FLJ30064, HNRNPK, TRIM3, RTKN2, XCL2, HSPA12B, RTF1, SLC35E3, SNORD114-3, DUSP12, NPAT, SYT15, S100G, ERCC4, LEMD1, PRICKLE1, DNAH8, SLFN13, TCEANC2, ISL2, RPL34-DT,
TPI1, NAV2, FGF9, SH2D1B, ASIC1, PGGT1B, PSG1, EZR, LYN, UBE2L3, GPR157, FOXP2, P3H3, DIPK2A, RBAK, SESN1, ZNF847P, LRRTM4, B4GALT6, ASPNAT, STAT5A, PRKD3, LOC643201, MAP4K5, ADCYAP1,
SSH2, CACNG7, CEP112, DNAAF1, FADS1, SLC40A1, MTBP, HOMER2, CCL20, HSPA14, LRRC39, BCL2L11, GIMAP4, SEC63, SLCO6A1, GDF10, TMEM182, LOC646719, BECN1, BRCA2, TMEM87A, RALB, DHODH, POLR2M, NLGN4Y,
CYB5B, RAD50, TRIM38, GNGT1, UBXN2A, MAP4K4, ALKBH8, ELP3, TMEM17, IGFL2, NEUROD4, FABP12, PRDM16, TWF1, CH25H, CNTD1, JMJD1C, RBBP9, SMPD4, BPNT2, RPS6KB1, TSNAX, BTG3, COG8, TTTY5,
ZNF469, GASK1B, P2RY8, CCDC78, EML6, CNGA1, RAG2, ACTR3, ALG5, RABGEF1, PSMD11, MYB, PPP4R4, NOXRED1, NXN, PTP4A3, FBXO36, APOB, OR7E91P, GAS2L2, LINC01555, DIAPH3, STARD13, FYB1, DACT1,
KDR, INO80, ANKMY1, AQP4, AKAP5, ABCA11P, RPGRIP1, CXorf38, CREB5, PLA2G2F, LINC00615, SLC26A3, TSPYL5, ACP7, GAL3ST1, CRIPTO, MACROD2, FANCM, ZNF766, DDX43, LINC00158, PPP4R1L, FLJ44715, TRPV4, DDO,
NOTCH2NLA, MIR9-1HG, KRT75, DDX3X, TBL1XR1, PRTG, ERV9-1, HEATR3, AMIGO1, SLCO1B7, TLCD2, RNF186, NCAM1, CSF3, PLA2G12A, IKZF3, FBXO4, GNB4, CYCS, SEPTIN7, RPS6KA5, TAFA5, C20orf173, MIR100HG, LINC00578,
DPP8, HTR2C, CCDC74B, LRRC8B, MAPT, RHD, OFCC1, ATP13A5, PCDH7, HOOK3, CD37, PRTFDC1, TNFAIP3, BTC, MFSD6, UBA6, CCDC136, LCN6, RHOXF1, BIRC6, ANKRD20A5P, SRARP, BPY2B, THSD7A, PACS2,
ELL2, SCN2A, LOC155060, KLF1, CBY3, BRD3, FBXW8, DAP3, SLFN12, PCDHB15, GALNT1, DEFA4, IFNB1, DNAH17, SMR3B, DMAC2L, ST8SIA5, XAGE5, TENT5C, SLTM, USP37, FRMPD2, STON1-GTF2A1L, ENTPD1, DNAJB4,
MTFR1, ATAD5, ZNF346, TMEM198B, LIMS3, SEMG2, CNEP1R1, DDI2, TTTY9A, BCL6B, TBX15, RSPO1, PTX3, TAF1A, LPXN, RUNDC1, WDR88, FAM163A, NID2, KDM3A, ARHGAP30, FUT9, SLC46A3, LOC554174, DENND10,
RHCE, RNF126, TMX4, C1orf87, IFT52, AGMAT, LOC100131510, WT1, TXNRD3, ATP7A, PRR5L, KRT1, NUFIP2, FN1, SNRPD1, ZNF555, IGKV2-24, ASXL2, DHRS11, BLOC1S6, HTR5A, FOXR1, APCDD1, C20orf202, RBL1,
CRYZL1, CKLF-CMTM1, DYNLRB2, SLC31A1, ZNF624, HELLS, RASSF8, FBXO32, FNDC5, FAM135A, THAP5, TCOF1, BCOR, WDR1, ADSS2, POU6F1, PHF14, DCAF16, TFPI2, STAR, LOC100131864, FAM91A1, P4HA3, UBE2K, P2RY6

Decreased expression (300):
CD36, FZD3, CAP2, RHBDD1, SUPT7L, CDC20B, TMEM167A, STMN2, LOC100286922, SNRNP27, KCNJ12, LOC100129476, XPNPEP3, LAYN, CTXN2, LDAH, PHIP, PPP1R9A, SERPINE1, NFASC, PDLIM5, SORBS1, SULT1E1, HCN1, PCDHGB1,
ANKRD30B, GPR161, LOC645195, TRIM48, NDP, SARS1, MUC15, ACRV1, DHRS7C, APLNR, FOLH1B, PEX5L, PRKAR1A, ATG5, SRF, HIBCH, ACYP1, KHDRBS3, RMND5A, RNF139, SUGP2, CSF2RB, NSD1, ACSL6, SLC49A3,
TMEM31, TDRD12, UBE2B, C1QTNF7, ST18, DENND1A, STYX, SLC38A6, LOC728392, MLLT3, HSPA2, CYP39A1, MIR23AHG, ZIM3, ENTPD4, RELCH, FLRT2, DPY19L1, SOX14, CXCL2, CHRM2, PROC, GABRD, BPIFA3, USP21,
XIRP2, PDIA2, HPSE2, DENND2D, SERPINI1, MED20, NUDT3, DNMT3B, TAF7, PTPRN, CALHM5, POGK, SLN, CPS1, PTGIS, LOC100127951, OSBPL3, AMOT, HMCN1, CCT8, LAMB2P1, ARHGEF10L, DBX2, EPN3, ABITRAM,
TRPM3, HTR6, ABCC9, GPRASP3, RNF2, INTU, OIP5, DNAJC19, TEX35, TTC38, ITPRIPL1, PPY2P, UBFD1, PCDH15, SPATA31F1, GLS, YWHAE, CLCN6, POGLUT2, ATOH1, OBSCN, LRTOMT, PRAME, NTSR1, GSTM1,
MAP1LC3C, TFCP2, TM2D3, BPTF, CSNK1D, CAPN9, ABCG8, LRRC3B, ADGRG4, OK/SW-CL.58, PARP11, ZNF649, GATA6, RAX, ATRNL1, SLC35D3, ATP6V0A1, SPATS1, GAPDHS, SGMS1, PNMA8B, BOC, RBM17, LOC202025, TBC1D24,
THAP1, FSHB, AARS2, CDS1, CELF4, RAB10, KCNH7, IRF2, LAG3, CMC1, DPYSL5, DIO3OS, TNFRSF1B, CCL7, SLC2A2, ST6GAL1, ARMC2, JUNB, ARVP6125, MBD5, IGFN1, PPP5D1P, DEFB125, PSG11, AGTR2,
GABRA3, TRO, BTNL8, APOC3, SPART, CLCNKB, RAB28, NTRK3, EFCAB11, GPC5, IGSF11-AS1, C15orf32, FLJ37035, ELAVL4, SCIMP, LOC255177, NLRP7, LOC100289094, TMEM132B, LOC441178, IL5, SP1, SLC25A35, ASGR2, PDE4DIP,
F2, KATNAL2, SPAG6, SRSF7, WIPF2, NEK4, TCP10L, POU3F2, SNURF, CD93, ASPDH, LGSN, PHYHIPL, CWF19L1, KBTBD12, CCL19, ZNF233, TSKS, SPCS2, SKINT1L, SCN7A, LRRTM3, BARHL1, RCHY1, KIF16B,
ADCY9, HPR, ZNF439, CELF2, SPACA7, SMARCC2, ADARB2, LINC00656, CASC3, NEDD4L, ZIC1, SPARCL1, DKFZP586K1520, LINC00654, RPH3A, SPART-AS1, FBXL20, NMU, SYT14, SLC7A14, MMS19, DDX17, ARHGEF7, GALNT17, NLRP13,
ZNF501, STAP1, SLC30A5, DDX50, LINC00305, OR5P2, DUSP5, TKTL2, AREG, HTR1E, ZNF706, RPS6KL1, ADRB2, GYPB, HEXIM1, NUP210P1, MBOAT2, SHISA2, AFF3, RHOJ, CREB3L2, TLL2, GDF2, TMA7, CYP4Z2P,
PRAMEF8, WBP1L, STX17, DNMT3L, KIF5C, ID1, WNT7B, MRPL52, GIMAP1, NAA30, SEC24A, C8B, SMPDL3A, STXBP1, TMEM74B, HERC2P7, SLC26A4, GFRA1, VSNL1, IRS2, ASB17, STK17A, FOXP4, JAM2, PIP4K2B

Set: cSARS Bat SRBD_30Hour_None_GSE37827
Study: GSE37827
Link: http://www.ncbi.nlm.nih.gov/geo/query/acc.cgi?acc=GSE37827
